Organism: Homo sapiens
Source: Enrichr library LINCS L1000 Chem Pert
Set type: genes differentially expressed after treatment with a drug or compound
Resource: https://clue.io/

Up-regulated or higher (15):
ARL4C, DBP, DENR, C6orf62, HGF, BLOC1S1, RAB31, ARMH3, FANCI, ASS1, ACTL8, DNAH3, VIPAS39, CEP135, CDH2

Down-regulated or lower (20):
SLC29A1, ALDOA, CYLC1, ALDH9A1, TGFBR2, DTNA, TBPL1, SLC26A1, TCFL5, HOXD11, SMYD3, NOX4, ATF1, CALU, MFNG, HNRNPH3, LGR4, CLEC1B, LAMP2, L1CAM

Gene list: CPC013 VCAP 6H-np-007374-10.0
